Organism: Homo sapiens
Source: Enrichr library Sciplex Drug Perturbation Signatures 2025
Set type: genes differentially expressed after treatment with a drug or compound
Resource: https://jaspar.elixir.no/

Up-regulated or higher (498):
AAK1, ABCA12, ABL2, ACSF2, ACSL3, ACTG1, ADAMTS17, ADGRG6, ADGRL1, ADGRV1, ADISSP, AFF1, AFF4, AGR2, AGTPBP1, AIG1, AK3, AKR1A1, AKR1C2, ALDH7A1, ALDOC, AMOTL1, ANO6, AP2S1, APBB2,
APMAP, ARF4, ARHGAP12, ARHGAP24, ARID5B, ARL6IP5, ARL8B, ARMH1, ASAP1, ASCC3, ATG5, ATOX1, ATP2B4, ATP2C2, ATP6AP2, ATP6V0A1, ATP6V0D1, ATP6V0E1, ATXN1, AUTS2, AZIN1, BACE2, BASP1, BBX, BCAS3,
BCAS4, BLVRB, BRWD3, BTRC, CALU, CAMK2D, CAPZA1, CCDC148, CCDC47, CCNB1IP1, CCNYL1, CCT4, CD36, CDH18, CDK8, CDYL, CEP89, CERS4, CGN, CHCHD2, CHLSN, CHPF, CHST11, CLASRP, CLEC3A,
CLIP1, CLTC, CLU, CNIH4, COBLL1, COL26A1, COL4A5, COL4A6, COX6A1, CPEB3, CPEB4, CREB3L2, CRIM1, CRYBG1, CSNK1A1, CSRP1, CTNND2, CTSA, CUL4B, CYTH1, DAD1, DBI, DDTL, DEGS1, DENND2B,
DENND2C, DHRS2, DLGAP3, DLGAP4, DNAJC1, DNASE1, DNM1, DPEP2, DPM1, DPYSL2, DSCAM, DST, DSTN, DYNLL2, EFNA5, EGFL7, EIF3E, ELAVL1, EML2, EML3, ENAH, ENPP1, ENTPD2, EPB41, EPB41L4A,
EPB41L5, ERBB4, ERC2, ERLIN2, ERRFI1, ETHE1, EXOC6B, EXT1, FAM219A, FBXL2, FGD6, FHIP1A, FHIT, FILIP1L, FLNA, FN1, FOXN3, FOXO3, FOXP1, FRYL, FTH1, FTO, FYN, GAB2, GAPVD1,
GDE1, GIPC1, GLRX3, GNAI2, GNS, GOT2, GPAA1, GPR157, GPRC5A, GRB14, GRB2, GRHL2, GRINA, GRN, H2BC5, H3-3B, HACD3, HACL2, HARS1, HDAC9, HERC4, HIPK2, HMCN1, HPS5, HSDL2,
HSH2D, HSPA5, IDH1, IFI6, IFT43, IFT88, IGF1R, IKZF2, INSIG1, INSR, IRS1, ITFG1, JARID2, JAZF1, JMY, JPT1, KDM5B, KIAA1217, KIF5C, KLHL24, KLHL5, KMT2A, KMT2C, KMT2E, KPNA2,
KRT10, KRT19, KRT8, KRT80, KYAT1, KYNU, L1CAM, L2HGDH, LCMT1, LGALS1, LGALS3, LIMA1, LPIN1, LRBA, LRP1B, LRRC1, LSR, LUZP1, LYPD6B, MAL2, MAN1A1, MAP1B, MAP7D1, MAPK10, MARCHF10,
MARCHF9, MARK2, MAST4, MBNL2, MEGF9, METAP2, MICU1, MIDEAS, MLLT3, MNAT1, MPP2, MPP7, MPZ, MRRF, MTUS1, MUSK, MVP, MYADM, MYH14, MYH9, MYL12A, MYL6, MYO1B, MYO6, NAV1,
NCAM2, NCEH1, NCOA3, NCOA7, NDUFA2, NDUFV1, NEBL, NECAB1, NEDD9, NFAT5, NFE2L1, NFX1, NHSL3, NKAP, NME7, NPC2, NPLOC4, NQO1, NR4A1, NR4A3, NR6A1, NT5C2, NT5E, NUBPL, NUCB1,
NUDCD3, NUMB, NVL, OSBPL10, OSBPL2, OSGIN2, P4HA1, P4HB, PALLD, PAPSS2, PAWR, PBX1, PCDH7, PDE5A, PEAK1, PGPEP1, PHF21A, PIAS1, PIP4K2A, PIP5K1A, PKD1L2, PKIA, PLD3, PLEKHM3, PLIN3,
PLPP2, PMEL, POTEF, PPIB, PPM1E, PPM1G, PPM1L, PPP1R15B, PPP2R2A, PPP3CA, PPT1, PRDX1, PRKCA, PRPF40B, PRR11, PRSS8, PRXL2A, PSMD2, PTEN, PTGR1, PTMS, PTPN12, PTPN13, PTPN3, PTPRK,
PTRH2, PTTG1IP, RAB10, RAB11FIP1, RAB27B, RAB29, RAB3D, RAB7A, RABEP1, RAD23B, RAD51B, RALGAPA2, RB1CC1, RBM47, RBPMS, RERE, RHOBTB3, RHOC, RHPN2, RIC1, RIGI, RIMS2, RNASEK, RNF213, RNF24,
RNF43, RNFT2, RNGTT, RORA, RPL18, RPLP2, RPS6KA3, RRBP1, RSL24D1, RTN3, RUNX1, S100A10, SAMD12, SAMD4A, SAMD9, SBF2, SCARB2, SCD, SCD5, SCPEP1, SEMA6A, SENP5, SERINC5, SETD3, SEZ6L2,
SFTPA2, SGPP1, SHC1, SHROOM3, SLC11A2, SLC12A2, SLC23A1, SLC25A23, SLC25A25, SLC38A1, SLC38A2, SLC6A14, SLC7A11, SLC9A1, SLC9A7, SLIT2, SLMAP, SMUG1, SMYD3, SND1, SNX29, SOX4, SPAG9, SPINT2, SPSB1,
SPTBN1, SPTSSB, SQSTM1, STAT1, STAT2, STK39, STMN3, STOM, STON2, STT3B, STX8, SYDE2, SYNPO2, SYTL2, TACC1, TACC2, TANC2, TAOK3, TBC1D9, TBL1XR1, TCF7L2, TEAD1, TECPR1, TEX14, TGFB2,
THEM4, THRB, TIMP2, TIMP3, TKT, TLE1, TM7SF2, TMED10, TMEM141, TMEM150C, TMEM161A, TMEM41B, TMSB10, TNFRSF11B, TNFRSF1A, TOM1L2, TPD52, TPM1, TPM3, TPX2, TRAFD1, TRAK1, TRAPPC1, TRERF1, TRIM2,
TRIM25, TRIM37, TSC22D2, TSPAN14, TSPAN15, TTLL10, TUBA1A, TUBD1, TXNIP, TXNRD1, UBA52, UBA6, UBB, UBE2D3, UBE2H, UBL3, UBL4A, UGDH, ULK4, UQCRH, USP25, USP3, USP32, VAMP8, VGF,
VMP1, WASL, WDPCP, WDR20, WDR44, WDR45B, WSB1, WWC3, WWOX, WWTR1, ZBTB43, ZBTB46, ZFAND3, ZHX3, ZMYND8, ZNF169, ZNF217, ZNF292, ZNF703, ZNFX1, ZNRF1, ZSWIM6, ZXDC

Down-regulated or lower (500):
GALNT10 PLXDC2 MSI2 PPDPF PMEPA1 CCDC170 FLNB KANSL1 IREB2 VPS13A DDX17 SEPTIN9 SCAF8 SUMO2 RBM25 HIVEP3 B4GALT1 MLLT10 ELAPOR1 GATA3 ARHGAP10 CYRIB NEK7 LARP1 SUGP2
PTMA ZNF33A HECW2 CD151 ARSG MGMT NUP160 IRAK1 CYBA CLASP1 CSDE1 LDLRAD3 SMG6 PFN1 PAPOLA TPM4 FANCA SETDB1 BAZ1A DNAJB6 NPAS3 PHC3 DLG1 APPBP2 SCUBE2
SLC25A24 TRIM28 NFATC2IP TUBB CHD9 PHACTR4 HS6ST3 CANX BAZ1B TCF25 ASH1L EEF1D SULF2 TAPBP DSPP ARID1A ADAMTS19 IGFBP5 MUC16 RBMS1 PTPRG TMEM164 FMN1 VPS72 ENSA
MAP4 CXXC5 CALM1 RPS8 PRICKLE2 ATP9A RPL30 TUBA1B KMT5B MAP3K1 ANKRD11 EHBP1 BIRC6 CYB561 SERPINA2 ARTN FAM174B MYO5C BRI3BP PKM CBX5 DNAJC5 PLCB1 RPS2 SETX
EIF2AK1 TBC1D5 BICRAL XBP1 RPS12 MKI67 PPM1D GOLGA4 PBX3 CPA6 PHPT1 RPL10A SIPA1L1 TRAPPC9 GALNT6 SENP6 CFAP44 PHACTR2 STRN3 LY6E TRA2A CENPP UACA USP34 MLPH
MACROD2 XIAP SLC39A6 MDM2 RPS11 MCU RPS20 ENO1 RTN4 TP53 DGKH AK1 ITPRID2 AKAP13 APRT TTC3 PGR BAZ2B NALF1 WASHC5 MBTD1 BTBD9 ESR1 UBR5 HNRNPUL1
TOP2B GNA14 RABGAP1 RAB22A WDFY3 MZT2A GPATCH8 NSD1 ACBD6 USP37 FGF12 ARFGEF1 NBAS GPHRA ACIN1 GPD2 INPP4B TPD52L1 MRTFB AHCYL2 ELOF1 ECHDC2 TMEM120B RHOD PIK3R1
ZFHX3 PSEN1 TMPO ARL15 EPC2 PPFIA1 CTCF EIF5 HDLBP CEP350 EMP2 SET KIF5B CELF1 ANO10 TIAM1 MAP4K3 NUCKS1 PARD6B SPG11 PROC REV3L ZMYM2 RPL7A NCKAP5
TNPO3 TRPS1 SREBF2 RPRD2 DENND1A GTF2I SMARCC1 LRIF1 EIF4G2 PTPRA SRRM2 ATL2 CELSR1 BRD2 PSMC5 UVRAG DIP2A DYM OPA3 PRLR DENND1B PITPNC1 TRIM33 GFRA1 LIMS1
SPPL2A SUCLG2 YME1L1 BRCA2 MED13L CCAR1 WDR43 SLC25A2 PRRC2C SVIL AVL9 RPL8 TLK1 RPL15 LUC7L PCSK6 BCAS1 COG5 UBAP2 KTN1 GAPDH NHSL1 EIF4G3 RBM6 EIF3I
NEO1 DCDC2 MAPK1IP1L LRIG1 ERGIC3 VTI1A CASP8AP2 SP3 STARD13 SLTM JMJD1C NXNL2 JAK1 LDLRAD4 SRSF4 RAD51C CNOT4 HECTD4 PRKAR2A CCNY DDX6 ERBB3 AKAP9 HS3ST3A1 IMMP2L
SERPINA3 H2AZ2 XRCC5 SUPT16H MBNL1 RPS6 ZFAND6 TMEM64 ATP5MC2 HNRNPC SMC4 ELP2 PDS5B RPL37A PKN2 MACF1 SLF2 CUX1 RPS29 SRGAP1 CA12 PUM2 GSE1 CCN5 ATXN7L1
PCNX2 KPNB1 PRRC2B MAST2 CHD4 EIF4G1 YWHAE RABGAP1L TFF1 ATG7 COMMD10 CNKSR3 BPTF TCF12 APOD TBC1D9B RGS6 TASOR2 VKORC1L1 FASN CASK BDP1 PARD3 TTF2 ZRANB3
UIMC1 PIEZO1 PPP2R5E RNASE3 SLC24A3 RPL12 TAOK1 ATXN2 TMCC1 MARCHF6 ENOSF1 ATXN7 GNAS PRKDC GREB1L CCNI SEMA3C SRPK2 STAG2 TET2 NT5C3A PCNT MAP7 ADNP TCERG1
ZNF280D IGSF1 HSP90AA1 OSBPL1A KIF13A NAP1L1 TOP1 ZNF644 RSF1 TNRC18 ZNF638 CELSR2 PFKL NSD2 EZH2 AGAP1 SDCCAG8 MAGI3 NR2F2 RPS21 SDK1 ADCY1 TMED8 MAN2A1 HMGB1
THOC2 SYCP2 DOCK1 XPO1 COX6C NCOA2 TRPM7 EP400 PHIP PLXNA4 CHD1 BMPR2 DPH6 ABHD2 MRPL13 RPL13A SMURF2 ATAD2 SH3BP5 EIF3B LLGL2 MB21D2 RANBP17 ZBTB1 STC2
DIP2C TTC17 BRIP1 HEATR6 HERC1 HDGF RBM39 PTBP3 EHMT1 ARB2A HECTD1 POLR2A NRP1 PUS7 RPS3 LRMDA EIF3A RAB11FIP3 NF1 TJP1 DMXL1 ANP32B SIDT1 MYO9A BRWD1
CLDN3 NRCAM MED13 NHP2 PACS1 FBXL17 CCSER1 BTBD7 BMP7 HSPB1 CREBBP CTSD DDX42 MCCC2 YWHAZ LDLR PBRM1 SCLT1 SLC7A2 RBL2 PATJ SUMF1 GREB1 NCOR2 TSC22D1
LONRF2 GNB1 TPT1 BRCA1 NOS1AP KAT6B ANKRD28 LARGE1 QTMAN DLG5 GTF3C2 DTNB THSD4 NTN1 MACC1 FNBP4 NPDC1 CYP20A1 GTF2IRD2B ACAP2 UBE3A PPP2R5C ALCAM MALRD1 TMEM131
ABCC3 PPP4R3A GNGT1 BRD4 SPIDR CLIC4 FUS ARID1B CACNG4 PCBP2 VPS13B WIPF1 SYNE2 MYOF CDKAL1 STRBP ANLN CHD6 PDS5A CCND1 GLG1 UNK EVL NAA15 MZT2B

Gene list: MCF7 DACINOSTAT 10NM 24H
